Silenced gene: ZNF771
Species: Homo sapiens
Database: CM4AI KOLF21J CRISPRi Gene Perturbation Atlas, Harmonizome

Up-regulated genes (306):
AANAT, ACR, ACSL6, ADAM12, ADAM7, ADIRF, ADRA1B, AGAP2, AIFM3, AKNAD1, AMER2, AMIGO2, APBB1IP, ASAH2, ASB12, ASB14, ASB15, ASCL5, ATF7, AVPR2, AWAT1, B3GNT8, BCL2L15, BHLHA15, BHLHE40,
BMX, BRINP3, BTN1A1, C10orf105, C16orf89, C17orf100, C17orf114, C1QL2, C4orf50, C5orf46, C7orf25, CALML3, CAMK2A, CAMK2G, CARD9, CASKIN2, CCDC152, CCR9, CD28, CD79A, CDC25C, CDC50A, CDH10, CDH22, CDHR1,
CELF6, CEP41, CFAP276, CFAP61, CHRDL2, CHRM1, CIB4, CIITA, CIMAP1D, CIMIP4, CLDN16, CLEC12A, CLIP1, CLNK, CLXN, CNTNAP4, COL23A1, CPLX4, CPXM2, CRYGA, CSF3R, CTNNAL1, CXCL1, CYBB, CYP2C8,
DAPL1, DEFB108B, DEK, DIO1, DNAJC22, DOCK1, DUSP29, DYNAP, EFCAB5, EIF3CL, ENTPD3, EOLA2, ERFE, ERVH48-1, FAM151A, FAM167B, FAM241A, FAM9B, FATE1, FBXO47, FGFBP3, FIBIN, FNDC5, FOXG1, GAD1,
GALNTL5, GARRE1, GAS2L2, GATA2, GCGR, GDF6, GIMAP4, GJD2, GLOD5, GLRA2, GLYAT, GOLGA8S, GORASP2, GPR25, GPR83, GRIN3A, GSTT2, GUCY2C, GZMM, H2BC10, HAL, HBA1, HBQ1, HCLS1, HEPACAM,
HES3, HES4, HGD, HHEX, HLA-DQB2, HLA-G, HNRNPUL1, HTD2, IL21R, ISLR2, ITGAL, ITIH2, KCNA3, KCNE4, KCNH4, KCNJ4, KCNJ6, KHDC3L, KIAA0825, KLHL42, KRI1, KRT12, KY, LCN15, LEF1,
LILRB3, LIPH, LIX1, LMNB1, LPA, LPAR4, LRRC19, LRRC8A, LRRN4, LTB4R2, MAGIX, MAMDC4, MCIDAS, MEIKIN, MFSD6L, MISP3, MRPL40, MSX1, MSX2, MT1G, MTERF2, MYO10, MYO1A, MYO1G, MYO3A,
MZB1, NADSYN1, NLRC4, NOX3, NPIPB9, NPW, OIT3, OPRL1, OR11A1, OR2A12, OR4D9, OR51I2, OXGR1, PARD3B, PARVB, PCDHA1, PCDHA6, PCDHAC2, PCDHB10, PCDHGA3, PCDHGB4, PDE6A, PDYN, PENK, PGA5,
PITPNA, PITX2, PLA2G5, PODN, POSTN, POU4F1, PPA2, PRAM1, PRH2, PRKACB, PRSS53, PRSS56, PTGES, PTH2R, PTPN22, R3HDML, RAB7B, RABGAP1, RAET1G, RANBP3L, RASA4B, RBM24, RELL1, RERGL, REXO1,
RFPL3, RFX7, RHEX, RIBC2, RIIAD1, RIPPLY3, RND3, RPL4, RTL9, RUNX3, RYK, SAMD5, SCARA3, SCNN1D, SCNN1G, SDSL, SEC61B, SERTM2, SESN3, SFTPB, SHC2, SIAH3, SLC22A11, SLC22A14, SLC35B2,
SLC45A2, SLC46A2, SLC6A2, SLC6A4, SMCO3, SMIM10L2A, SMIM17, SPEM2, SPEM3, SPNS3, SPOCD1, SPTBN1, SST, ST6GALNAC1, STMN4, SULT1A3, SYT1, SYTL4, TACSTD2, TBC1D10C, TBPL2, TECTB, THAP10, TIMD4, TM4SF19,
TMCO1, TMEM198, TMEM255A, TMPRSS11D, TMPRSS13, TP53INP2, TRIM50, TRIM73, TRPC5OS, TTLL13, TUBA4B, TUBB4A, TUSC2, TYW3, UBC, UBE2J2, UBE2L5, UGT1A8, UNC79, USP15, UTS2B, WFDC1, WIPI2, WNT9B, WT1,
XKRX, ZAR1L, ZC2HC1B, ZNF512, ZNF541, ZPBP
